# BRD-A45498368_WYE-125132_HEPG2_24_h_0.04_um

Organism: Homo sapiens
Source: Harmonizome dataset LINCS L1000 CMAP Signatures of Differentially Expressed Genes for Small Molecules
Set type: small molecule perturbation
Association: gene-small molecule associations by differential expression of gene following small molecule perturbation
Measurement: gene expression by L1000 assay

Increased expression (38):
- 1060P11.3
- ADGRE5 (adhesion G protein-coupled receptor E5)
- AGTR1 (angiotensin II receptor type 1)
- AMIGO2 (adhesion molecule with Ig like domain 2)
- APOBEC3B (apolipoprotein B mRNA editing enzyme catalytic subunit 3B)
- CCN1 (cellular communication network factor 1)
- CCN2 (cellular communication network factor 2)
- CD24 (CD24 molecule)
- CEACAM6 (CEA cell adhesion molecule 6)
- CRISP3 (cysteine rich secretory protein 3)
- CST7 (cystatin F)
- DUSP6 (dual specificity phosphatase 6)
- EPHB2 (EPH receptor B2)
- GCNT3 (glucosaminyl (N-acetyl) transferase 3, mucin type)
- GPRC5A (G protein-coupled receptor class C group 5 member A)
- GULP1 (GULP PTB domain containing engulfment adaptor 1)
- IGHM (immunoglobulin heavy constant mu)
- INPP4B (inositol polyphosphate-4-phosphatase type II B)
- IRS2 (insulin receptor substrate 2)
- ITGA6 (integrin subunit alpha 6)
- ITGB5 (integrin subunit beta 5)
- KLF9 (KLF transcription factor 9)
- KLHL21 (kelch like family member 21)
- LCN2 (lipocalin 2)
- LDHB (lactate dehydrogenase B)
- LEF1 (lymphoid enhancer binding factor 1)
- LITAF (lipopolysaccharide induced TNF factor)
- MEIS1 (Meis homeobox 1)
- NR2F2 (nuclear receptor subfamily 2 group F member 2)
- QPCT (glutaminyl-peptide cyclotransferase)
- REG1A (regenerating family member 1 alpha)
- RNASE3 (ribonuclease A family member 3)
- S100P (S100 calcium binding protein P)
- SYNJ2 (synaptojanin 2)
- TCN1 (transcobalamin 1)
- TMPRSS2 (transmembrane serine protease 2)
- TSPAN8 (tetraspanin 8)
- VCL (vinculin)

Decreased expression (55):
- AK4 (adenylate kinase 4)
- BID (BH3 interacting domain death agonist)
- BIRC5 (baculoviral IAP repeat containing 5)
- C1QA (complement C1q A chain)
- CA2 (carbonic anhydrase 2)
- CHEK2 (checkpoint kinase 2)
- CLIC2 (CLIC family member 2)
- COL1A2 (collagen type I alpha 2 chain)
- CTSC (cathepsin C)
- CXCL12 (C-X-C motif chemokine ligand 12)
- CXCL14 (C-X-C motif chemokine ligand 14)
- DBI (diazepam binding inhibitor, acyl-CoA binding protein)
- DDIT4 (DNA damage inducible transcript 4)
- DDX3Y (DEAD-box helicase 3 Y-linked)
- DHCR24 (24-dehydrocholesterol reductase)
- DIO1 (iodothyronine deiodinase 1)
- DSP (desmoplakin)
- DTNA (dystrobrevin alpha)
- EBP (EBP cholestenol delta-isomerase)
- EFEMP1 (EGF-like fibulin extracellular matrix protein 1)
- EIF5 (eukaryotic translation initiation factor 5)
- FTH1 (ferritin heavy chain 1)
- GINS1 (GINS complex subunit 1)
- GLUL (glutamate-ammonia ligase)
- HMOX1 (heme oxygenase 1)
- IDH1 (isocitrate dehydrogenase (NADP(+)) 1)
- IFI44L (interferon induced protein 44 like)
- IFI6 (interferon alpha inducible protein 6)
- IFIT1 (interferon induced protein with tetratricopeptide repeats 1)
- IGKC (immunoglobulin kappa constant)
- IGKV1-5 (immunoglobulin kappa variable 1-5)
- IGKV4-1 (immunoglobulin kappa variable 4-1)
- IGL (immunoglobulin lambda locus)
- IL17RB (interleukin 17 receptor B)
- IL1RN (interleukin 1 receptor antagonist)
- KRT19 (keratin 19)
- LAMP3 (lysosome associated membrane protein 3)
- LAP3 (leucine aminopeptidase 3)
- MSMO1 (methylsterol monooxygenase 1)
- NQO1 (NAD(P)H quinone dehydrogenase 1)
- PHGDH (phosphoglycerate dehydrogenase)
- POLR2I (RNA polymerase II subunit I)
- PPP1R3C (protein phosphatase 1 regulatory subunit 3C)
- PRDX4 (peroxiredoxin 4)
- RAD23B (RAD23 nucleotide excision repair protein B)
- S100A8 (S100 calcium binding protein A8)
- SCD (stearoyl-CoA desaturase)
- SLC25A1 (solute carrier family 25 member 1)
- SQLE (squalene epoxidase)
- TMT1A (thiol methyltransferase 1A)
- TSPAN7 (tetraspanin 7)
- TSPYL5 (TSPY like 5)
- UBE2C (ubiquitin conjugating enzyme E2 C)
- UBE2S (ubiquitin conjugating enzyme E2 S)
- ZWINT (ZW10 interacting kinetochore protein)
